# MGS239 Murine prim myotube d5 diff v d0 diff GSE24811

Organism: Mus musculus
Source: Enrichr library SysMyo Muscle Gene Sets
Set type: genes differentially expressed in disease samples or models against controls
Resource: http://sys-myo.rhcloud.com/

Up-regulated or higher (300):
2310002L09Rik, Abcc9, Ablim2, Ablim3, Abra, Acaa2, Acacb, Acad12, Ache, Acot2, Acsl6, Acss2, Actn2, Adamts5, Adcy2, Adi1, Adprhl1, Adss1, Afap1l1, Agl, AI464131, Akap6, Aldh1b1, Aldh1l2, Aldoc,
Alpk3, Amot, Ampd1, Ankrd23, Apobec2, Art1, As3mt, Asb11, Asb12, Asb2, Atf3, Atp1a2, Atp1b1, Atp2a1, Atp6v0e2, Atp9a, BC025446, Bcam, Bex1, Bhlhe40, C1ql3, Ca2, Cacna1s, Cacnb1, Cacng6,
Calr4, Camk2b, Cap2, Capn3, Casq1, Casq2, Cav3, Cavin4, Cdc42ep2, Chchd10, Chn2, Ckm, Ckmt2, Clic3, Clic5, Clip4, Cmbl, Cmya5, Copz2, Coq10a, Coq8a, Cox6a2, Cox7a1, Cox8b, Cpt1b,
Crat, Crym, Ctsc, Cyfip2, Dclk1, Ddo, Dhrs11, Dhrs7c, Dmd, Dnaja4, Dysf, Emp2, Entrep1, Etfbkmt, Extl1, Fam241a, Fam78a, Fbxo40, Fgf21, Fgf7, Fgfrl1, Fhl1, Filip1, Fn3k, Fndc5,
Fsd2, Fxyd1, Fxyd6, Gcnt1, Gmpr, Got1, Gpd1, Gpd1l, Gpr146, Gpr37, Gprc5b, Gprc5c, Gpx3, Grb10, Gyg1, Gys1, H2bc4, Hephl1, Herc3, Hhatl, Hjv, Hpgd, Hrc, Hspb2, Hspb3,
Hspb7, Igfn1, Il15, Ip6k3, Itgb1bp2, Itm2a, Jph1, Kank1, Kcnj2, Kcnn3, Klf9, Klhl13, Klhl30, Klhl31, Klhl33, Klhl41, Ldb3, Limch1, Lmcd1, Lmod2, Lmod3, Lrrc14b, Lrrc2, Lrrc30, Lrtm1,
Ly6c1, Lynx1, Map1lc3a, Mapk12, Mb, Me3, Mef2c, Mettl22, Mlip, Mss51, Mstn, Mustn1, Mybpc1, Mybpc2, Mybph, Myf6, Myh1, Myh2, Myh3, Myh4, Myh8, Myl2, Myl4, Mylpf, Myo18b,
Myom1, Myom2, Myot, Myoz2, Mypn, Naca, Narf, Ndrg2, Ndrg4, Neurl1a, Nmrk2, Nr4a3, Ntmt2, Obscn, Oplah, Ostn, Otud7a, P2ry2, Pacsin3, Padi2, Pdk1, Pdk2, Pdlim3, Pdzrn4, Pfkm,
Pgam2, Pgm5, Phka1, Phospho1, Pink1, Plaat3, Pln, Plpp7, Pltp, Popdc2, Porcn, Ppp1r27, Ppp1r3a, Ppp1r3c, Prkaa2, Prkag3, Prkcq, Prkg1, Prnp, Prr15, Prxl2b, Ptges3l, Pygm, Rab3a, Rab40b,
Rap1gap2, Rbfox1, Reep1, Rhoh, Rilpl1, Ryr1, S100a1, Cd36, Scd1, Scn1b, Scn4a, Sel1l3, Selenop, Sema6c, Serpinb1a, Sgcg, Sh2d4a, Sh3bgr, Slc25a12, Slc2a4, Slc40a1, Slc7a3, Slc9a2, Slco5a1, Smpdl3a,
Smpx, Smtnl2, Snap91, Snta1, Sorbs1, Sort1, Srl, Stim1, Stradb, Syngr1, Sypl2, Tac4, Tbx15, Tcap, Tcp11l2, Tekt5, Tm6sf1, Tm7sf2, Tmem117, Tmem140, Tmem182, Tmem38a, Tmem38b, Tmod1, Tmod4,
Tnnc2, Tnni1, Tnni2, Tnnt3, Trdn, Trib3, Trim63, Trim7, Trim72, Trp53inp2, Trp63, Tsc22d3, Tspan13, Tspan7, Ttn, Twf2, Txlnb, Uap1l1, Ugp2, Unc45b, Usp13, Vldlr, Xirp2, Zbtb47, Zdbf2

Study: GSE24811
